AZD-8055_HepG2/C3A
Homo sapiens, Harmonizome dataset Tahoe Therapeutics Tahoe 100M Perturbation Atlas

AZD-8055 perturbation in HepG2/C3A cell line (Tahoe Therapeutics)

Set type: drug perturbation
Association: gene-drug perturbation associations by differential expression of gene following drug perturbation
Measurement: gene expression by RNA-seq

Increased expression (100):
IGF2, AKAP12, ITGA2, GBE1, HIVEP2, SPTBN1, ASPH, DSPP, SVIL, DCBLD2, PLCB1, SAMD4A, FAM107B, ATXN1, MBNL2, ERRFI1, TRIO, HSP90AB1, NDRG1, FRMD5, FOXP1, APLP2, PITPNC1, HMGA1, VEGFA,
CRIM1, MBNL1, PAWR, EEF1A1, PDLIM5, KYNU, AGAP1, RPL3, GCLC, PLOD2, MYH9, PLIN2, DST, SLC38A2, ERN1, EXT1, BNIP3, DTNA, FLNB, P4HA1, GRB10, GMDS, OPTN, BNIP3L, ARFGEF3,
ITGB1, ENO1, CSGALNACT2, DIAPH1, SYNE1, CRY1, EIF2AK2, ACSL5, EEPD1, RPS18, HSP90B1, TNS1, NPM1, RASA2, AFF1, SLC41A2, RPS2, FERMT2, MALRD1, PTPRN2, STAT1, EEF2, ANO6, MYO6, UACA,
NR3C1, BRD2, JAK1, RAI14, MACF1, LPP, EPC2, ITGA6, JAG1, UBN2, ZSWIM6, AKAP13, HSPA8, NGLY1, POTEF, INTS6, PTP4A1, PAPOLA, HOOK2, TXNRD1, RPL21, STC2, KMT2C, FAM13A, CTNNAL1

Decreased expression (100):
SERPINE1 APOB GPC3 FBF1 ACSL4 FN1 A2M TPT1 TRIM26 CP NKD1 TM4SF1 FTL GNAS APOA2 APOE SCD EML4 RPS24 ELL2 AHSG ITPR2 PTTG1IP GPAM RPL35A
IER3 RPLP1 TMEM123 SDC4 APOA1 VPS54 RPL11 TNFSF14 SELENOP MT2A RPS19 MAP4K4 ARL6IP1 AMBP ITIH2 SLC6A14 RRBP1 RPL34 FARP1 PTBP3 LYZ HSPA5 MAN1A1 NPR2 UBE2D2
GDF15 PTPRM EGR1 PTMA RPL12 APOH NCOA7 RBM25 PTCHD4 IGF1R SERPINA1 ESF1 AGXT EPAS1 PTPRF RPS27A ABCA1 LRRTM4 RPL31 ARL5A ACSL3 FABP1 ACSS3 RPS29 TFPI
ZMYND8 RAPGEF5 STAU1 TF MBNL3 OLA1 MALT1 LRMDA ATP1B1 ARF1 PEBP1 RPS23 BPIFB2 TGFBI ARFGEF2 R3HDM1 RPL27A CALR RPL13A HMGA2 APOC1 DDIT4 TLK1 TIMP1 RPLP0
